Organism: Homo sapiens
Source: Enrichr library LINCS L1000 Chem Pert
Set type: genes differentially expressed after treatment with a drug or compound
Resource: https://clue.io/

Up-regulated or higher (65):
ADAMTS1, ADIRF, ASS1, BCL11A, CCN2, CD14, CFB, CIAO3, CST3, CXCL14, DCN, DUSP4, DUSP6, F13A1, FOXO4, FST, GAS6, GATA3, GNAI1, GUCY1A1, HPGD, IRF6, IRS2, ITGBL1, ITM2C,
KAT6B, KLHL21, LDLR, LOC100272216, LPAR6, MNDA, MS4A6A, MTSS1, MXRA7, N4BP2L1, NPIPB3, PALM, PCCA, PCMTD2, PDGFRA, PERP, PGGHG, POLR1D, PPL, PRKCQ, PRUNE2, PTPRO, QPCT, RAPGEF5, SERPINB4,
SERPINF1, SERPING1, SLC1A1, SNHG32, SPON2, TFPI, TFPI2, THY1, TIMP3, TXNIP, VCAN, WDTC1, XIST, YPEL5, ZDHHC11

Down-regulated or lower (48):
AK4, ALCAM, ATAD2, ATP1B1, BNIP3, CCNE2, CD24, CDC6, CENPU, DBI, DDIT4, DDX3Y, DTL, FANCI, FEN1, GALE, GINS2, GSTT1, IFRD2, MCM10, MCM2, MCM3, MCM4, MCM5, MELK,
MLLT11, MYBL1, PAICS, PBK, PCLAF, PCNA, PEX11A, PLOD2, POLE2, PRDX1, RANBP1, RFC2, RFC4, RRM1, RRM2, SHCBP1, SLC16A3, SNRPB, SPP1, TAGLN2, TUBG1, TYMS, ZWINT

Gene list: LJP006 HS578T 24H-PI-103-0.04
